LY-83583
Homo sapiens, Enrichr library LINCS L1000 Chem Pert Consensus Sigs

Set type: genes differentially expressed after treatment with a drug or compound
Resource: https://maayanlab.cloud/sigcom-lincs/#/Download

Up-regulated or higher (247):
ABCC3, ABHD2, ABLIM1, ACTA1, ADCY1, ADORA2B, AHNAK2, AKR1C2, ALDH3A2, ANGPT1, ANPEP, ANXA1, APLP1, APOA2, AQP3, ARHGEF4, ASAP2, ASS1, ATAD2, ATP8B1, BASP1, BMP2, BMP7, BOP1, CADM1,
CAMKK2, CARHSP1, CAST, CCN2, CD163, CDA, CDCA3, CDH11, CEMIP, CFI, CHAC1, CHD7, CHEK1, CHL1, CHN1, CHP1, CHRNA1, CIAO3, CLCN4, CLDN1, CLIC5, COL9A3, COLEC12, CP, CRYAB,
CTSZ, CXCL1, CXCL5, CXCL8, CYP26B1, DDX3X, DFFA, DGAT1, DIP2C, DLC1, DNAJC6, DSC2, DSG3, E2F5, ECM1, EEF1A2, EEF1D, EIF1AX, EIF2S3, EIF3E, EIF3H, EIF3M, EMC2, EMP1, EMX2,
EN1, EPS8L2, EREG, EVI2A, EXT1, FABP7, FAIM, FBXL5, FGFR3, FUBP1, GABRE, GABRP, GAS1, GLRB, GOLT1B, GPC3, GPR37, GPRC5A, GPX7, GTF3A, HEBP2, HIP1, HMGB1, HNRNPA0, HOMER3,
HOXB2, HOXB6, HOXC6, HSP90AA1, IARS2, ID1, ID3, IFITM2, IFRD2, IMPDH2, INAVA, IPO7, IRS2, KANK1, KCTD12, KIF20A, KLHL21, KLHL41, KLK10, KLK6, KLK8, KRT17, KRT23, LAPTM4B, LEF1,
MAFB, MAP3K5, MAP7, MCOLN1, MDK, MEIS1, MET, MFHAS1, MKNK1, MMP10, MMP3, MRPL15, MRTO4, MSLN, MTERF3, MTF2, MUC16, MYC, MYL1, MYL6B, NBPF10, NES, NINJ2, NIPAL3, NLE1,
NMNAT2, NOP56, NPTX2, NRCAM, OIP5, OXA1L, P3H2, PAX6, PCDH9, PCSK1, PDE4A, PDLIM4, PDZD2, PDZK1IP1, PEG3, PELI1, PI3, PKIA, PKP1, PLIN3, PLLP, PMM2, PNMA8A, PRDX2, PRKCA,
PSD3, PUDP, PXDN, RBP4, RDX, RGCC, RGL1, RHOBTB3, RNFT1, ROCK2, RPIA, RREB1, RRP12, RRS1, RSL1D1, RTN2, RUNX1, S100A12, S100A8, S100A9, S100P, SAMD4A, SASH1, SDC2, SELENOP,
SERPINA1, SERPINA6, SERPINB2, SERPINB5, SIK1, SIM2, SLC2A5, SLC39A4, SLCO4A1, SLN, SMC1A, SPRY2, SRPX2, SSBP2, TAGLN, TALDO1, TCL1A, TEAD4, TF, TFAP2C, TIMM17B, TIMM9, TKT, TM4SF1, TMBIM1,
TMCC1, TNFRSF11B, TNNC1, TOB2, TPPP3, TRAM1, TRAPPC3, TRIM29, TTN, TUBB2B, TUBB6, TYRO3, USP7, VNN1, VPS28, YBX3, ZEB1, ZFP36L2, ZIC1, ZMYM2, ZNF665, ZNF91

Down-regulated or lower (243):
ABCA8, ABL1, ACKR1, ADAMDEC1, ADAT1, ADH1B, ADH1C, AMACR, ANO1, APMAP, APOBEC3G, APOD, AQP1, ARPC1A, ATOX1, ATP10D, ATP2A3, ATP2B4, BCHE, BCL10, BCL2A1, BCL3, BIRC3, BTN3A2, BZW1,
CANT1, CBLB, CCL19, CCL5, CCR7, CD200, CD36, CD46, CD8A, CD96, CDH1, CDK17, CDK2AP2, CFD, CHRDL1, CKB, CLDN5, CNN1, COG2, COL14A1, COL4A5, COL6A2, CST7, CSTA, CTNNBL1,
CXCL10, CXCL13, CXCL9, CYCS, CYFIP2, CYP51A1, DCLK1, DDX3Y, DESI2, DNAJA3, DNAJB1, DUSP22, DUSP5, E2F2, ECI2, EGFL6, EIF1AY, EMP3, FABP4, FAM117A, FAM162A, FASN, FASTKD5, FBP1, FBXW2,
FEM1C, FKBP11, FLNA, FLOT1, FOXO4, FUT8, GADD45G, GALNT10, GALNT6, GAPDHS, GATA3, GCA, GCH1, GEM, GLO1, GLRX5, GM2A, GNPTAB, GPM6B, GPR137B, GPR18, GREM1, GSDMB, GULP1, GZMA,
GZMH, GZMK, HERC5, HMG20B, HMGCS1, HPGD, HSD11B1, HSD11B2, HSDL2, HSPA13, IDH1, IER2, IER3, IFI27, IFNG, IL2RB, IL2RG, INSIG1, ISL1, ITGA3, ITGAM, JCHAIN, JUNB, JUP, KCNMB1,
KCNN4, KDM3A, KDM5D, KIFAP3, KLF2, KLRK1, LAMP1, LAMP3, LRBA, LSP1, MAGEA3, MAGEA6, MAOA, MAPRE1, MATN2, MEIS2, MLF1, MLPH, MOCS2, MT1G, MT1H, MXI1, MYLIP, NANS, NCAM1,
NKG7, NPL, NR2F6, NXT2, OLFM4, P2RY14, P4HB, PAQR3, PCLO, PCP4, PENK, PIGG, PITPNC1, PLA1A, PLEK, PLIN2, PLP1, PPP1R16B, PRAME, PRF1, PRPF4, PSMB8, PTGER4, PTH2R, QDPR,
RAB29, RAB38, RAI2, RDH11, RGS1, RHOB, ROBO1, RPS4Y1, RRAS, RUNX3, SCGB1A1, SCML1, SCN3A, SCNN1A, SDC4, SEC16A, SEC23B, SFRP1, SFTPA2, SH3BGRL, SIDT1, SLC6A15, SOCS1, SPINT2, SRD5A1,
SRGN, SRPX, SSH1, ST3GAL5, STAT1, STAT4, STK10, SUCO, SUPV3L1, SYT1, TAP1, TAPBP, TARP, TBX21, TCEAL2, TDP2, TFF3, TFPI, THAP12, TKTL1, TMEM176B, TMEM255A, TNFRSF21, TOMM70, TOX3,
TSC22D1, TSPAN13, TSPAN4, TUFT1, UAP1, UBE2S, UCHL1, UFM1, USP9Y, UVRAG, VAT1, VEGFA, WDR1, WDR26, XCL1, ZMIZ2, ZNF267, ZNF467
